AC-31-PL89_1uM
Homo sapiens, Harmonizome dataset NIBR DRUG-seq U2OS MoA Box Gene Expression Profiles

Dose=1uM, Mycophenolic Acid, IMPDH inhibitor;Inosine 5'-Monophosphate Dehydrogenase (IMPDH) Inhibitors;antiviral;Immunosuppressant targeting IMPDH1, IMPDH2 (Novartis, 446541)

Link: https://pubchem.ncbi.nlm.nih.gov/compound/446541
Set type: drug perturbation
Association: gene-drug perturbation associations by differential expression of gene following drug perturbation
Measurement: gene expression by RNA-seq

Increased expression (20):
- TIMM8B (translocase of inner mitochondrial membrane 8 homolog B)
- TNNT1 (troponin T1, slow skeletal type)
- RPL34 (ribosomal protein L34)
- ATP13A5 (ATPase 13A5)
- RPL28 (ribosomal protein L28)
- RPLP1 (ribosomal protein lateral stalk subunit P1)
- TMEM258 (transmembrane protein 258)
- MT1X (metallothionein 1X)
- RPL35A (ribosomal protein L35a)
- CDC20 (cell division cycle 20)
- APRT (adenine phosphoribosyltransferase)
- MT2A (metallothionein 2A)
- SRP14 (signal recognition particle 14)
- LSM7 (LSM7 homolog, U6 small nuclear RNA and mRNA degradation associated)
- VAPA (VAMP associated protein A)
- RPS11 (ribosomal protein S11)
- NUDC (nuclear distribution C, dynein complex regulator)
- RPL15 (ribosomal protein L15)
- RANBP1 (RAN binding protein 1)
- BOLA2B (bolA family member 2B)

Decreased expression (6):
- NOL9 (nucleolar protein 9)
- THAP11 (THAP domain containing 11)
- ARID5A (AT-rich interaction domain 5A)
- ELAVL1 (ELAV like RNA binding protein 1)
- IGSF9 (immunoglobulin superfamily member 9)
- RAP1B (RAP1B, member of RAS oncogene family)
